# LJP005 HA1E 24H-SB590885-10

Organism: Homo sapiens
Source: Enrichr library LINCS L1000 Chem Pert
Set type: genes differentially expressed after treatment with a drug or compound
Resource: https://clue.io/

Up-regulated or higher (51):
RAB11FIP2, EBP, S100A9, TFPI, PLAAT3, MTSS1, GATM, AMDHD2, ITGB4, RARRES1, VDAC1, TXNIP, DUSP5, ARG1, CDH3, AHNAK2, CD163, PPL, NEAT1, CHI3L1, HMGCR, INSIG1, TKT, NRN1, CCN3,
LPIN1, NEFH, NELL2, CLU, DDX17, CAMK2N1, ADIRF, IGFBP6, CD36, IMPA2, CTSH, FTH1, HMGCS1, IFI6, ABCA8, NPC1, SCD, MAFB, OSBPL3, HMOX1, CHST15, FDFT1, MSMO1, PSAP, NPC2,
MME

Down-regulated or lower (46):
- ADGRG1 (adhesion G protein-coupled receptor G1)
- BGN (biglycan)
- BPIFA1 (BPI fold containing family A member 1)
- CCL2 (C-C motif chemokine ligand 2)
- CD200 (CD200 molecule)
- CEACAM6 (CEA cell adhesion molecule 6)
- CPE (carboxypeptidase E)
- DLK1 (delta like non-canonical Notch ligand 1)
- EDN1 (endothelin 1)
- EGF (epidermal growth factor)
- FABP7 (fatty acid binding protein 7)
- GLIPR1 (GLI pathogenesis related 1)
- HBEGF (heparin binding EGF like growth factor)
- IGFBP3 (insulin like growth factor binding protein 3)
- IGFBP5 (insulin like growth factor binding protein 5)
- IGHM (immunoglobulin heavy constant mu)
- IGL (immunoglobulin lambda locus)
- IL6 (interleukin 6)
- INHBA (inhibin subunit beta A)
- IRAG2 (inositol 1,4,5-triphosphate receptor associated 2)
- ISYNA1 (inositol-3-phosphate synthase 1)
- JCHAIN (joining chain of multimeric IgA and IgM)
- KRT18 (keratin 18)
- LMCD1 (LIM and cysteine rich domains 1)
- LRRC17 (leucine rich repeat containing 17)
- LYZ (lysozyme)
- MEIS1 (Meis homeobox 1)
- MGP (matrix Gla protein)
- MYBL1 (MYB proto-oncogene like 1)
- NEDD9 (neural precursor cell expressed, developmentally down-regulated 9)
- NUAK1 (NUAK family kinase 1)
- PDE10A (phosphodiesterase 10A)
- PLAUR (plasminogen activator, urokinase receptor)
- PLCB4 (phospholipase C beta 4)
- PRSS23 (serine protease 23)
- PYCR1 (pyrroline-5-carboxylate reductase 1)
- RGS5 (regulator of G protein signaling 5)
- SFRP1 (secreted frizzled related protein 1)
- TCF4 (transcription factor 4)
- TGM2 (transglutaminase 2)
- THBS1 (thrombospondin 1)
- TLE4 (TLE family member 4, transcriptional corepressor)
- TNFAIP3 (TNF alpha induced protein 3)
- TNS1 (tensin 1)
- TXNDC9 (thioredoxin domain containing 9)
- UCHL1 (ubiquitin C-terminal hydrolase L1)
